Gene list: Zfp335 KD mouse GSE36384 sample 1404
Species: Mus musculus
Database: Enrichr library Gene Perturbations from GEO
Study: GSE36384
Set type: genes differentially expressed after knockdown, knockout, mutation or overexpression of the named gene
Resource: http://www.ncbi.nlm.nih.gov/geo/

Up-regulated or higher (398):
1200015M12Rik, 1200016E24RIK, 1700049E17Rik2, 1700091H14Rik, 1700128F08Rik, 2510017J16Rik, 2600014E21Rik, 2610028L16Rik, 2610312I10Rik, 2610524H06Rik, 2700079J08Rik, 2900092D14Rik, 3930401B19Rik, 4632432E15Rik, 4833420D23Rik, 4921504E06Rik, 4921508M14Rik, 4921527H02Rik, 4930572C08Rik, 4930573O21Rik, 5730405O12Rik, 5730507C01Rik, 6230424C14Rik, 6430590A07Rik, 6720475J19Rik,
9230108I15Rik, 9330159M07Rik, 9430025N12Rik, 9530057J20Rik, 9630010G10Rik, A130004G11Rik, A130040M12Rik, A430102J17Rik, A430108E01RIK, A830080L01Rik, Abracl, Acer2, Acot13, Actg1, Actr2, Adi1, Adnp, Aff3, AI426330, Alyref2, Alyreffm10, Amd1, Amotl2, Arglu1, Arid1b,
Arpc3, Asnsd1, Astx5, Atp5f1e, Atp5mj, Atp5mk, Atp5pd, B930012P20Rik, Bag6, Basp1, BC001981, BC094435, Btf3, C030041B07Rik, C230098O21Rik, C78452, C79240, C79246, C79595, C80143, C81001, C87414, Calm2, Casc3, Ccdc136,
Cct2, Cd81, Cdk1, Cdk4, Celsr2, Cep170, Cfl1, Chordc1, Cks1b, Cks2, Clec2e, Clk1, Cops2, Coq10b, Cox5a, Coxfa4, Cse1l, Csnk2b, Csprs, Csrnp2, Cyb5d1, D13Ertd476e, D2Ertd612e, Dbi, Dcx,
Ddah1, Defa29, Dpysl2, Dynll1, Dynlrb1, Dynlt1a, E030042O20Rik, E230032D23Rik, E330037M01Rik, E430024C06RIK, Eif1b, Eif4a1, Emc4, Enc1, Erh, F2r, Fabp5, Fabp7, Fam107b, Fam13b, Fam216b, Fbxl14, Fbxw14, Fcf1, Fmnl2,
Fnbp1l, Fnip2, Frmd4a, Ftl1, Fubp3, Fzd1, Gdpd1, Gen1, Ggnbp2, Gli3, Gm10330, Gm10375, Gm10409, Gm10482, Gm11847, Gm11944, Gm14022, Gm14226, Gm14326, Gm14419, Gm14632, Gm15085, Gm15834, GM19420, GM19831,
GM20213, GM20249, GM20265, Gm20362, Gm20747, Gm20777, Gm2710, Gm2897, Gm3373, Gm4076, Gm4354, Gm5526, Gm5805, Gm6225, Gm6788, Gm7582, Gm8203, Gm8267, Gm9222, Gnb1, Gng2, Gpbp1, Gpbp1l1, Gpm6b, Gria2,
Grik2, Gsdmc, Gstp1, Gtf2b, H2az1, H2bc27, H3f3a, Hacd3, Hbb-b1, Hdac2, Hey2, Hint1, Hmgb1, Hmgb1l, Hnrnpa2b1, Hnrnpdl, Hnrnph1, Hnrnpm, Hsp90ab1, Hspa8, Idh1, Igf1os, Iscu, Isg20l2, Islr2,
Jpt1, Kbtbd2, Kdm1a, Kdm6b, Khdrbs1, Klhl9, Kpna2, Lbr, Leng8, LOC100039111, LOC100040645, LOC100503923, LOC100504796, LOC100504949, LOC100505062, LOC100505088, LOC552908, LOC624295, LOC664787, Lrp12, Lrrc74b, Lrrc8a, Lsm14a, Luc7l3, Lyrm4,
Mab21l2, Maged1, Malat1, Map2k6, Marcks, Mat2a, Mcl1, Mex3a, Mex3b, Mir100hg, Mir99ahg, Mn1, Morf4l1, Morf4l1-ps1, Morf4l2, Mrfap1, Mrpl18, Mup7, Myl12b, Myl6, Naca, Nedd8, Nfe2l1, Npc2, Npm1,
Nr2f1, Nrbp1, Nrn1, Ntan1, Ntmt1, Nudt16l1, Nudt3, Oaz1-ps, Orly, Pabpn1, Pacrgl, Pam, Papss1, Paqr5, Park7, Pcnp, Pdcd4, Pde6h, Pdk4, Pds5a, Pfn1, Phf5a, Platr22, Pnisr, Polr2k,
Ppib, Ppp1cb, Prex1, Prl2c2, Prmt1, Psg23, Psg28, Psma5, Psmb3, Ptges3, Ptma, Ptn, Pttg1, Qrich1, Qtrt2, Rab11b, Rapgef2, Rbbp4, Rbm15, Rell1, Rnd3, Rnf111, Rnf38, Rnf4, Rpgrip1,
Rpl17, Rpl17-ps10, Rpl18, Rpl21, Rpl35, Rplp1, Rps11, Rps15a, Rps24, Rps26, Rps27rt, Rras2, Rrm2, Rsph3a, Rtn1, Scg5, Sec23a, Sec61b, Sem1, Septin11, Serpine2, Sf3b6, Sh3bgrl, Shkbp1, Sinhcaf,
Sipa1l2, Sirt6, Slc25a4, Slc35e2, Slc35e3, Smg7, Smim48, Smyd5, Snhg26, Snrnp27, Snrpd2, Snrpf, Sox11, Speer4a1, Speer4a2, Speer8-ps1, Srp19, Srsf5, Srsf6, Ss18l2, Ssr3, Stmn1, Sub1, Sumo2, Supt16,
Tagln3, Tasor, Tbc1d17, Tceal9, Tes3-ps, Tfdp1, Tma7, Tmem181b-ps, Tmem223, Tmsb10, Tmsb4x, Tollip, Tomm34, Trim59, Trp53inp1, Tspan31, Ttr, Tubb2a, Tubb2a-ps2, Tubb3, Twnk, Ube2c, Ube2d1, Ube2n, Uchl1,
Ugdh, Uqcrb, Uqcrc2, Uqcrh, Usb1, Vdac1, Vdac3, Vim, Wdr87, Wsb1, Ywhaz, Zbtb18, Zc3h11a, Zfp251, Zfp26, Zfp422, Zfp518a, Zfp664, Zfp763, Zfp960, Zfp972, Zfta, Zscan4a

Down-regulated or lower (202):
LOC102633825, Gars1, Rnaseh2b, Dvl1, Ptprf, Rpl7a, Zfp36l1, Tcp1, Tmx2, Rps10, Mdk, 4930481B07Rik, Egr1, Cct5, Eif5a, Neurod2, Bex3, Rps5, Tuba1a, Hmgn2-ps1, Cbx4, Ifitm3, Emx1, Pkm, Rpl13a,
Rps2, BC052040, Dlg3, Btbd35f5, Rnf187, Rps13, Eno1b, Rpl9, Gm5643, Rplp2, Senp3, Tpt1, Gm10709, Gm10923, GM3601, Ppa1, Fam98b, Rpl7, Rpl11, Hk2, Hmgn1, Mbd6, Rps29, Rps18-ps6, Rps12,
Emd, P4hb, Rpl23a, Ndufa9, Rpl38, Snhg12, Tpi1, Nup85, Gcsh, GM19586, Ddx39b, Anp32b, Rps19, Ldha, Kxd1, Zic1, Eif3f, Cox6a1, Snx17, Ppdpf, Impdh2, Gpi1, Slc2a1, Cdc25b, Eno1,
Atp5f1a, Nherf1, Tmem178, Rps28, Oaz1, Snrpe, Fau, Rps25, Nrep, Tdg, Ppp2r1a, Rpl34, Nap1l4, Rpl32, Eif3g, Ndufb5, Med22, Tmed9, Dnajc7, Rps18, Pcna, Ndufs6, Rps23, Bnip3l, Rps17,
Dmrta2, Gapdh, Hspa1b, Gm12508, Rps8, Rpl8, Smco4, Tmem176b, Eno2, Rpl10a, Ehbp1, Carm1, Slc16a2, Gm16374, Rpl24, Paics, Tuba1b, Pgk1, Hes5, Rpl41, Eef1b2, Rps6-ps4, Nsmce4a, Ddit4, Ndrg2,
Drosha, Mcm4, Ndufa13, Gimap1, Rpl3, Rpl37a, Gm7536, LOC100044627, Mcm6, Ckb, Rpl26, Aldoa, Ndufv3, Mcm7, Efnb1, Mfap4, Mpped2, Emx2, Fam162a, Rpl12, Hmga1b, Rps15, Dynll2, Rpl39-ps1, Bnip3,
Rpl31-ps12, Rps27a, Eef1a1, Slc25a5, Selenoh, Tkt, Rpl22, Rpl27a, Tox3, Rps4x, Rpl13, Ppia, Cdc42ep4, Rpl35a, H1f0, Swi5, Fxyd6, Eef1g, Rpl19, Mir682, Trim28, Erdr1x, Acly, Rpl28, Gm6402,
H2ac23, Gm12191, Gm10335, Cct7, Odc1, Neurog2, Gm13430, Ero1a, Reln, Itm2c, Zfas1, Capns1, Mif, Tmc4, Ctbp1, Pdha1, Fen1, Rpl18a, Maz, Ftl2-ps, Cdkn2d, Dhcr7, Egln3, Gm16409, Ncbp1,
Smarcd2, Rps3
